Organism: Homo sapiens
Source: Harmonizome dataset Carcinogenome Chemical Perturbation Carcinogenicity Signatures
Set type: small molecule perturbation
Association: gene-small molecule perturbation associations by differential expression of gene following small molecule perturbation
Measurement: gene expression by L1000 assay

Increased expression (9):
- TCFL5 (transcription factor like 5)
- SPAG4 (sperm associated antigen 4)
- ST3GAL5 (ST3 beta-galactoside alpha-2,3-sialyltransferase 5)
- RPL39L (ribosomal protein L39 like)
- PLSCR1 (phospholipid scramblase 1)
- RRS1 (regulator of ribosome synthesis 1)
- MINDY1 (MINDY lysine 48 deubiquitinase 1)
- PTK2 (protein tyrosine kinase 2)
- DBR1 (debranching RNA lariats 1)

Decreased expression (16):
- LAP3 (leucine aminopeptidase 3)
- TES (testin LIM domain protein)
- NPDC1 (neural proliferation, differentiation and control 1)
- DNAJA3 (DnaJ heat shock protein family (Hsp40) member A3)
- DYNLT3 (dynein light chain Tctex-type 3)
- PPP2R5E (protein phosphatase 2 regulatory subunit B'epsilon)
- NGRN (neugrin, neurite outgrowth associated)
- UBE3C (ubiquitin protein ligase E3C)
- ACAA1 (acetyl-CoA acyltransferase 1)
- NVL (nuclear VCP like)
- CXCL9 (C-X-C motif chemokine ligand 9)
- SNX7 (sorting nexin 7)
- RAMP2 (receptor activity modifying protein 2)
- TRIB3 (tribbles pseudokinase 3)
- RAMP3 (receptor activity modifying protein 3)
- PIK3C2A (phosphatidylinositol-4-phosphate 3-kinase catalytic subunit type 2 alpha)

Set: CRCGN017_MCF10A.WT.HP_24H:L17
ethyl methanesulfonate 33.77 um perturbation at 24 h in MCF10A.WT.HP (Carcinogenome)
